Gene set: CPC017 ASC 24H-aloisine-10.0
Species: Homo sapiens
Database: Enrichr library LINCS L1000 Chem Pert
Set type: genes differentially expressed after treatment with a drug or compound
Resource: https://clue.io/

Up-regulated or higher (59):
- AGO2 (argonaute RISC catalytic component 2)
- AGRN (agrin)
- ATP2A3 (ATPase sarcoplasmic/endoplasmic reticulum Ca2+ transporting 3)
- BATF (basic leucine zipper ATF-like transcription factor)
- BCL7C (BAF chromatin remodeling complex subunit BCL7C)
- C6orf62 (chromosome 6 open reading frame 62)
- CCND2 (cyclin D2)
- CDK2 (cyclin dependent kinase 2)
- CIZ1 (CDKN1A interacting zinc finger protein 1)
- CLTA (clathrin light chain A)
- CRISP3 (cysteine rich secretory protein 3)
- CRK (CRK proto-oncogene, adaptor protein)
- CTNNAL1 (catenin alpha like 1)
- CYP1A2 (cytochrome P450 family 1 subfamily A member 2)
- DICER1 (dicer 1, ribonuclease III)
- DMAC2 (distal membrane arm assembly component 2)
- DMWD (DM1 locus, WD repeat containing)
- DNAJC9 (DnaJ heat shock protein family (Hsp40) member C9)
- DOCK6 (dedicator of cytokinesis 6)
- DTNA (dystrobrevin alpha)
- EI24 (EI24 autophagy associated transmembrane protein)
- ENTREP3 (endosomal transmembrane epsin interactor 3)
- ETF1 (eukaryotic translation termination factor 1)
- FBXO9 (F-box protein 9)
- FERMT2 (FERM domain containing kindlin 2)
- FMO5 (flavin containing dimethylaniline monoxygenase 5)
- GATA2 (GATA binding protein 2)
- GMNN (geminin DNA replication inhibitor)
- GNL3L (G protein nucleolar 3 like)
- GRIK1 (glutamate ionotropic receptor kainate type subunit 1)
- GTF2H2B (general transcription factor IIH subunit 2B (pseudogene))
- HAVCR1 (hepatitis A virus cellular receptor 1)
- HUNK (hormonally up-regulated Neu-associated kinase)
- HUS1 (HUS1 checkpoint clamp component)
- ID4 (inhibitor of DNA binding 4)
- IDH3A (isocitrate dehydrogenase (NAD(+)) 3 catalytic subunit alpha)
- JAG2 (jagged canonical Notch ligand 2)
- KDM4B (lysine demethylase 4B)
- KERA (keratocan)
- KIF22 (kinesin family member 22)
- KRT4 (keratin 4)
- LEPR (leptin receptor)
- LOC100508797
- LPCAT4 (lysophosphatidylcholine acyltransferase 4)
- MOG (myelin oligodendrocyte glycoprotein)
- NPAS2 (neuronal PAS domain protein 2)
- NTRK2 (neurotrophic receptor tyrosine kinase 2)
- P2RY13 (purinergic receptor P2Y13)
- PDK3 (pyruvate dehydrogenase kinase 3)
- PLCE1 (phospholipase C epsilon 1)
- PLIN3 (perilipin 3)
- PRKX (protein kinase cAMP-dependent X-linked catalytic subunit)
- RELB (RELB proto-oncogene, NF-kB subunit)
- SEC63 (SEC63 protein translocation regulator)
- TAF6 (TATA-box binding protein associated factor 6)
- TAPBPL (TAP binding protein like)
- TBC1D1 (TBC1 domain family member 1)
- TCP11L1 (t-complex 11 like 1)
- UBR7 (ubiquitin protein ligase E3 component n-recognin 7)

Down-regulated or lower (29):
- ADCY2 (adenylate cyclase 2)
- AKR1C1 (aldo-keto reductase family 1 member C1)
- AP4E1 (adaptor related protein complex 4 subunit epsilon 1)
- APOC4 (apolipoprotein C4)
- APOD (apolipoprotein D)
- ARHGAP25 (Rho GTPase activating protein 25)
- ASGR2 (asialoglycoprotein receptor 2)
- ASH1L (ASH1 like histone lysine methyltransferase)
- BBX (BBX high mobility group box domain containing)
- BIRC7 (baculoviral IAP repeat containing 7)
- BLZF1 (basic leucine zipper nuclear factor 1)
- BOLA1 (bolA family member 1)
- BRCA2 (BRCA2 DNA repair associated)
- C1QB (complement C1q B chain)
- CCL5 (C-C motif chemokine ligand 5)
- CDH4 (cadherin 4)
- CHD7 (chromodomain helicase DNA binding protein 7)
- DOK4 (docking protein 4)
- DSP (desmoplakin)
- EIF4E2 (eukaryotic translation initiation factor 4E family member 2)
- EIF4EBP1 (eukaryotic translation initiation factor 4E binding protein 1)
- FAM149B1 (family with sequence similarity 149 member B1)
- G6PC2 (glucose-6-phosphatase catalytic subunit 2)
- GGA1 (golgi associated, gamma adaptin ear containing, ARF binding protein 1)
- GPAA1 (glycosylphosphatidylinositol anchor attachment 1)
- MMP1 (matrix metallopeptidase 1)
- POU5F1P4 (POU class 5 homeobox 1 pseudogene 4)
- RAB27A (RAB27A, member RAS oncogene family)
- TNFRSF4 (TNF receptor superfamily member 4)
